Gene list: Thymol_NCI-H2030
Species: Homo sapiens
Database: Harmonizome dataset Tahoe Therapeutics Tahoe 100M Perturbation Atlas
Description: Thymol perturbation in NCI-H2030 cell line (Tahoe Therapeutics)
Set type: drug perturbation
Association: gene-drug perturbation associations by differential expression of gene following drug perturbation
Measurement: gene expression by RNA-seq

Increased expression (100):
PM20D1, MT2A, PDE4D, GRAMD1B, ERO1A, NFAT5, GPRC5A, FTH1, WAC, ARIH1, ROBO2, RICTOR, ZFAND3, ELL2, PLOD2, IL6, ITGA2, RBM25, SLC2A3, PDLIM5, COPA, ZNF207, RBM39, GBE1, ITCH,
IGFBP3, ANXA5, FMNL2, P4HB, VEZT, MKLN1, UGCG, CRIM1, GLG1, HIF1A, CDCP1, FLNB, MLLT10, PDIA6, PUM2, UBA6, FNDC3B, TJP1, EDIL3, AKAP13, RNF145, SMURF2, UAP1, CSNK1A1, KMT2E,
WWOX, NOP58, ERRFI1, PTBP2, HLA-B, PARD3, PUM1, ITGB5, NRG1, MAP3K20, TOP1, ATXN1, SLMAP, NPEPPS, SETD5, CHD1, SEC23A, HIVEP2, CDC73, CYP24A1, MCL1, CITED2, SNX9, TBL1XR1, PCBP2,
STRN3, BAIAP2L1, SPAG9, SRP54, FNBP1L, NCKAP1, TBC1D8, NR3C1, HIBADH, BCAR3, PHLDA1, BMP6, CUL3, GSK3B, GGNBP2, RBPJ, NR4A2, NEDD4L, HMGA1, FOXO3, PPFIBP1, NUP58, FBXL20, HELZ, BRWD1

Decreased expression (100):
TMSB10, ASPH, BICC1, PTMA, TFPI2, CYP1B1, NPM1, ACTG1, AHNAK, CAVIN1, NQO1, TXNRD1, TPT1, CALM2, DST, IER3, CANX, FGB, VIM, RPL19, RPL4, HSP90B1, DYNC1H1, HNRNPA2B1, RAD21,
HSPA5, RPS21, ITGB1, RPS2, HNRNPU, MYH9, SLC35F3, MYL12B, CXCL8, APP, CSGALNACT1, SQSTM1, HNRNPH1, DDX5, MYL12A, CENPF, RPL7, RPL35A, HDAC9, RPS19, IGF1R, HNRNPA1, ZFHX3, MAP1B, S100A6,
CCT5, TMSB4X, EHBP1, SYNE2, MKI67, YWHAB, UTRN, NR4A1, PKM, ATP5F1B, BABAM2, RPL11, AK1, CDK12, THBS1, SF3B2, PPP1R10, RPS24, SDC4, RPLP0, PLEC, HLA-C, ACACA, LMNA, EFNA5,
TNS3, NABP1, RPS27A, RPL41, GNAS, TPM1, MTHFD1L, EGR1, RPL34, EIF4G3, SERF2, RACK1, KANSL1L, BICD1, STMN1, EIF1, SOX4, RPL3, PFDN2, HMGB2, LAMB1, ARPC2, IGFBP4, RPL23, LOC112694756
